Gene set: CPC002 HA1E 6H-piceatannol-10.0
Species: Homo sapiens
Database: Enrichr library LINCS L1000 Chem Pert
Set type: genes differentially expressed after treatment with a drug or compound
Resource: https://clue.io/

Up-regulated or higher (83):
- AASS (aminoadipate-semialdehyde synthase)
- ABCA4 (ATP binding cassette subfamily A member 4)
- ABR (ABR activator of RhoGEF and GTPase)
- ALX3 (ALX homeobox 3)
- APEH (acylaminoacyl-peptide hydrolase)
- ARHGAP35 (Rho GTPase activating protein 35)
- ASAP2 (ArfGAP with SH3 domain, ankyrin repeat and PH domain 2)
- ATAD2 (ATPase family AAA domain containing 2)
- ATG9A (autophagy related 9A)
- BBS4 (Bardet-Biedl syndrome 4)
- BIRC2 (baculoviral IAP repeat containing 2)
- BTBD3 (BTB domain containing 3)
- C19orf53 (chromosome 19 open reading frame 53)
- C5 (complement C5)
- CAPN3 (calpain 3)
- CASP6 (caspase 6)
- CAT (catalase)
- CBLL1 (Cbl proto-oncogene like 1)
- CCL25 (C-C motif chemokine ligand 25)
- CD81 (CD81 molecule)
- CEP76 (centrosomal protein 76)
- DTL (denticleless E3 ubiquitin protein ligase adapter)
- EDA2R (ectodysplasin A2 receptor)
- EDEM3 (ER degradation enhancing alpha-mannosidase like protein 3)
- EN1 (engrailed homeobox 1)
- ERAL1 (Era like 12S mitochondrial rRNA chaperone 1)
- ERC2 (ELKS/RAB6-interacting/CAST family member 2)
- GRM4 (glutamate metabotropic receptor 4)
- GRN (granulin precursor)
- HEBP1 (heme binding protein 1)
- HTR3A (5-hydroxytryptamine receptor 3A)
- IGFBP1 (insulin like growth factor binding protein 1)
- KCND3 (potassium voltage-gated channel subfamily D member 3)
- LOC100170939
- METTL4 (methyltransferase 4, N6-adenosine)
- NKAPD1 (NKAP domain containing 1)
- NOC2L (NOC2 like nucleolar associated transcriptional repressor)
- NPEPL1 (aminopeptidase like 1)
- NPM1 (nucleophosmin 1)
- PKLR (pyruvate kinase L/R)
- PLXDC1 (plexin domain containing 1)
- PLXNA1 (plexin A1)
- PODXL (podocalyxin like)
- POLD4 (DNA polymerase delta 4, accessory subunit)
- PPCDC (phosphopantothenoylcysteine decarboxylase)
- PRAF2 (PRA1 domain family member 2)
- PRPF18 (pre-mRNA processing factor 18)
- PSMB8 (proteasome 20S subunit beta 8)
- REEP4 (receptor accessory protein 4)
- RFPL2 (ret finger protein like 2)
- RFX1 (regulatory factor X1)
- RGS5 (regulator of G protein signaling 5)
- RNASEH2A (ribonuclease H2 subunit A)
- RPA1 (replication protein A1)
- RPAP1 (RNA polymerase II associated protein 1)
- RPL18 (ribosomal protein L18)
- RPL31 (ribosomal protein L31)
- RREB1 (ras responsive element binding protein 1)
- SERPINB13 (serpin family B member 13)
- SIKE1 (suppressor of IKBKE 1)
- SLC22A1 (solute carrier family 22 member 1)
- SLC25A13 (solute carrier family 25 member 13)
- SLC29A1 (solute carrier family 29 member 1 (Augustine blood group))
- SLC30A10 (solute carrier family 30 member 10)
- SLC35E2A (solute carrier family 35 member E2A (pseudogene))
- SLC38A6 (solute carrier family 38 member 6)
- SLC38A7 (solute carrier family 38 member 7)
- SLC3A2 (solute carrier family 3 member 2)
- SOD2 (superoxide dismutase 2)
- SPINK2 (serine peptidase inhibitor Kazal type 2)
- SPN (sialophorin)
- SPPL2B (signal peptide peptidase like 2B)
- SRC (SRC proto-oncogene, non-receptor tyrosine kinase)
- SSTR3 (somatostatin receptor 3)
- TAF4 (TATA-box binding protein associated factor 4)
- TCP11L1 (t-complex 11 like 1)
- VEGFA (vascular endothelial growth factor A)
- XYLB (xylulokinase)
- ZC3H7B (zinc finger CCCH-type containing 7B)
- ZNF839 (zinc finger protein 839)
- ZNF93 (zinc finger protein 93)
- ZNRF4 (zinc and ring finger 4)
- ZRSR2 (zinc finger CCCH-type, RNA binding motif and serine/arginine rich 2)

Down-regulated or lower (15):
- BET1 (Bet1 golgi vesicular membrane trafficking protein)
- ITGBL1 (integrin subunit beta like 1)
- PAFAH1B1 (platelet activating factor acetylhydrolase 1b regulatory subunit 1)
- PSME2 (proteasome activator subunit 2)
- EGFR (epidermal growth factor receptor)
- CDC16 (cell division cycle 16)
- ABCE1 (ATP binding cassette subfamily E member 1)
- CACNB1 (calcium voltage-gated channel auxiliary subunit beta 1)
- LSR (lipolysis stimulated lipoprotein receptor)
- CPS1 (carbamoyl-phosphate synthase 1)
- LRRC15 (leucine rich repeat containing 15)
- STAT5B (signal transducer and activator of transcription 5B)
- VPS26C (VPS26 endosomal protein sorting factor C)
- IL6ST (interleukin 6 cytokine family signal transducer)
- ASB1 (ankyrin repeat and SOCS box containing 1)
